Gene set: BRD-K56957086_-666_HEPG2_6.0_h_10.0_um
Species: Homo sapiens
Database: Harmonizome dataset LINCS L1000 CMAP Signatures of Differentially Expressed Genes for Small Molecules
Set type: small molecule perturbation
Association: gene-small molecule associations by differential expression of gene following small molecule perturbation
Measurement: gene expression by L1000 assay

Increased expression (58):
- TMED2 (transmembrane p24 trafficking protein 2)
- HPSE (heparanase)
- IFI6 (interferon alpha inducible protein 6)
- ST3GAL5 (ST3 beta-galactoside alpha-2,3-sialyltransferase 5)
- RNF167 (ring finger protein 167)
- LIMCH1 (LIM and calponin homology domains 1)
- PDE6D (phosphodiesterase 6D)
- ELOVL5 (ELOVL fatty acid elongase 5)
- DUSP6 (dual specificity phosphatase 6)
- SAT1 (spermidine/spermine N1-acetyltransferase 1)
- BNIP3L (BCL2 interacting protein 3 like)
- SERPINB9 (serpin family B member 9)
- WLS (Wnt ligand secretion mediator)
- CPM (carboxypeptidase M)
- TXNIP (thioredoxin interacting protein)
- CYTH1 (cytohesin 1)
- SEPTIN6 (septin 6)
- LAMP1 (lysosome associated membrane protein 1)
- 1060P11.3
- IDI1 (isopentenyl-diphosphate delta isomerase 1)
- SCPEP1 (serine carboxypeptidase 1)
- HLA-DQA1 (major histocompatibility complex, class II, DQ alpha 1)
- CIB1 (calcium and integrin binding 1)
- APLP2 (amyloid beta precursor like protein 2)
- PFKM (phosphofructokinase, muscle)
- G6PD (glucose-6-phosphate dehydrogenase)
- MPDZ (multiple PDZ domain crumbs cell polarity complex component)
- ACOT7 (acyl-CoA thioesterase 7)
- ALDOC (aldolase, fructose-bisphosphate C)
- CCND3 (cyclin D3)
- ICAM1 (intercellular adhesion molecule 1)
- JPT1 (Jupiter microtubule associated homolog 1)
- SC5D (sterol-C5-desaturase)
- PLA2G15 (phospholipase A2 group XV)
- PRKAR2B (protein kinase cAMP-dependent type II regulatory subunit beta)
- CALM1 (calmodulin 1)
- STXBP1 (syntaxin binding protein 1)
- GNAI2 (G protein subunit alpha i2)
- RAD9A (RAD9 checkpoint clamp component A)
- FOXO4 (forkhead box O4)
- PBXIP1 (PBX homeobox interacting protein 1)
- UCP2 (uncoupling protein 2)
- HSPA2 (heat shock protein family A (Hsp70) member 2)
- SGK1 (serum/glucocorticoid regulated kinase 1)
- SPINK2 (serine peptidase inhibitor Kazal type 2)
- TM7SF2 (transmembrane 7 superfamily member 2)
- TUBA4A (tubulin alpha 4a)
- POLB (DNA polymerase beta)
- IFIT1 (interferon induced protein with tetratricopeptide repeats 1)
- CORO1A (coronin 1A)
- ARHGEF18 (Rho/Rac guanine nucleotide exchange factor 18)
- CEACAM1 (CEA cell adhesion molecule 1)
- HERPUD1 (homocysteine inducible ER protein with ubiquitin like domain 1)
- COTL1 (coactosin like F-actin binding protein 1)
- TNFSF10 (TNF superfamily member 10)
- MCOLN1 (mucolipin TRP cation channel 1)
- GM2A (ganglioside GM2 activator)
- PRKCD (protein kinase C delta)

Decreased expression (50):
ALCAM ANP32B APOA2 ARPP19 COL6A2 CRIP1 DPT ECPAS EIF5 EMG1 EMP3 EPCAM ERBB3 EREG FGFR3 FOSL1 GPER1 GSAP GTPBP8 ID1 IL1R2 KEAP1 KRAS LAMC1 LOX
MAPK13 MSLN MYRF NETO2 NFKBIA NSMAF NUP62 PLK1 PLPP3 PRR7 RCN1 RELN SORBS3 SOX4 STEAP1 SUV39H1 TF TLCD3A TPSAB1 TPSB2 VIL1 ZBTB20 ZHX2 ZMYND11 ZMYND8
